Organism: Homo sapiens
Source: Enrichr library LINCS L1000 Chem Pert
Set type: genes differentially expressed after treatment with a drug or compound
Resource: https://clue.io/

Up-regulated or higher (83):
OPRM1, EPHX2, KIR3DL1, NPRL3, ZNF783, ZNHIT2, EIF2B3, OLFML2B, TAF4, GFAP, BHLHE40, PPP2R5B, ST3GAL6, FGA, ADRB3, ATP6V0E1, DAPK1, SGF29, NR0B2, PNP, ST8SIA3, CHD8, AAK1, CEP104, PIGB,
CALM1, AVEN, FAM234B, BCLAF1, TMT1A, MBNL1, CAST, COPS8, CCND2, CAPN10, COX7C, ATP2B1, ISG20, LAMB4, DNTTIP2, NPR2, ITGB3, INVS, PRPF18, ERBB3, ZNHIT6, ZNHIT3, ARHGAP26, CACNA1I, CYP2W1,
EPS8, IER3, ABCA5, ZNF79, ALOX5AP, TBC1D1, EIF1B, CNOT8, B9D2, CDC14A, SH3BP5, IL21R, HNRNPA3, LOX, SLC26A1, NR2F6, GOLGB1, AAGAB, LPCAT4, ZNF287, MIS18A, LSM14A, NPRL2, CRISP1, ZNF787,
IER3IP1, BAHCC1, ID4, EIF4B, ITGB2, EI24, PPP2R5D, RARB

Down-regulated or lower (45):
- ABCG1 (ATP binding cassette subfamily G member 1)
- ALDOC (aldolase, fructose-bisphosphate C)
- ARHGAP28 (Rho GTPase activating protein 28)
- ARRB2 (arrestin beta 2)
- CA12 (carbonic anhydrase 12)
- CACNB2 (calcium voltage-gated channel auxiliary subunit beta 2)
- CALCRL (calcitonin receptor like receptor)
- CAPNS1 (calpain small subunit 1)
- CBX8 (chromobox 8)
- CCDC15 (coiled-coil domain containing 15)
- CD3G (CD3 gamma subunit of T-cell receptor complex)
- CDK4 (cyclin dependent kinase 4)
- CDKN1A (cyclin dependent kinase inhibitor 1A)
- CNOT4 (CCR4-NOT transcription complex subunit 4)
- COMMD4 (COMM domain containing 4)
- COPS8 (COP9 signalosome subunit 8)
- CPOX (coproporphyrinogen oxidase)
- CRK (CRK proto-oncogene, adaptor protein)
- CTAG2 (cancer/testis antigen 2)
- CUL4B (cullin 4B)
- DDX47 (DEAD-box helicase 47)
- DHRS12 (dehydrogenase/reductase 12)
- EEF1D (eukaryotic translation elongation factor 1 delta)
- EGFR (epidermal growth factor receptor)
- ELAVL1 (ELAV like RNA binding protein 1)
- EML3 (EMAP like 3)
- FAM117A (family with sequence similarity 117 member A)
- GNL2 (G protein nucleolar 2)
- HAVCR1 (hepatitis A virus cellular receptor 1)
- HCG4 (HLA complex group 4)
- KIF14 (kinesin family member 14)
- LAGE3 (L antigen family member 3)
- LSR (lipolysis stimulated lipoprotein receptor)
- MTCL1 (microtubule crosslinking factor 1)
- MYL9 (myosin light chain 9)
- PCMT1 (protein-L-isoaspartate (D-aspartate) O-methyltransferase)
- POLB (DNA polymerase beta)
- POU3F2 (POU class 3 homeobox 2)
- PRG4 (proteoglycan 4)
- RPL39L (ribosomal protein L39 like)
- TGM3 (transglutaminase 3)
- TM9SF3 (transmembrane 9 superfamily member 3)
- TMEM109 (transmembrane protein 109)
- TPD52L2 (TPD52 like 2)
- ZNF862 (zinc finger protein 862)

Gene list: CPC009 MCF7 24H-BRD-K65242613-10.0
